Organism: Homo sapiens
Source: Harmonizome dataset LINCS L1000 CMAP Signatures of Differentially Expressed Genes for Small Molecules
Set type: small molecule perturbation
Association: gene-small molecule associations by differential expression of gene following small molecule perturbation
Measurement: gene expression by L1000 assay

Increased expression (5):
- 1060P11.3
- CAV1 (caveolin 1)
- CES1 (carboxylesterase 1)
- NAMPT (nicotinamide phosphoribosyltransferase)
- UGDH (UDP-glucose 6-dehydrogenase)

Decreased expression (7):
- DDAH1 (dimethylarginine dimethylaminohydrolase 1)
- FOS (Fos proto-oncogene, AP-1 transcription factor subunit)
- CITED2 (Cbp/p300 interacting transactivator with ED-rich tail 2)
- CD24 (CD24 molecule)
- NPTX2 (neuronal pentraxin 2)
- SPON1 (spondin 1)
- ST6GALNAC5 (ST6 N-acetylgalactosaminide alpha-2,6-sialyltransferase 5)

Set: BRD-A13133631_FLUOROMETHOLONE_MCF7_6.0_h_10.0_um
